Organism: Homo sapiens
Source: Enrichr library LINCS L1000 Chem Pert
Set type: genes differentially expressed after treatment with a drug or compound
Resource: https://clue.io/

Up-regulated or higher (105):
- ABCA5 (ATP binding cassette subfamily A member 5)
- ABCA6 (ATP binding cassette subfamily A member 6)
- ADAMTS8 (ADAM metallopeptidase with thrombospondin type 1 motif 8)
- ADCY9 (adenylate cyclase 9)
- ADGRG1 (adhesion G protein-coupled receptor G1)
- AKIRIN2-AS1
- ALDH7A1 (aldehyde dehydrogenase 7 family member A1)
- ANKMY1 (ankyrin repeat and MYND domain containing 1)
- ANP32A (acidic nuclear phosphoprotein 32 family member A)
- AP1S1 (adaptor related protein complex 1 subunit sigma 1)
- ARIH1 (ariadne RBR E3 ubiquitin protein ligase 1)
- ASRGL1 (asparaginase and isoaspartyl peptidase 1)
- ATP2C1 (ATPase secretory pathway Ca2+ transporting 1)
- BAP1 (BRCA1 associated deubiquitinase 1)
- C2CD5 (C2 calcium dependent domain containing 5)
- C5 (complement C5)
- CBLL1 (Cbl proto-oncogene like 1)
- CCDC30 (coiled-coil domain containing 30)
- CCDC91 (coiled-coil domain containing 91)
- CCL25 (C-C motif chemokine ligand 25)
- CDH3 (cadherin 3)
- CDK10 (cyclin dependent kinase 10)
- CEP104 (centrosomal protein 104)
- CEP76 (centrosomal protein 76)
- CLIP1 (CAP-Gly domain containing linker protein 1)
- CNOT3 (CCR4-NOT transcription complex subunit 3)
- COCH (cochlin)
- CPD (carboxypeptidase D)
- CRTC3 (CREB regulated transcription coactivator 3)
- CRY2 (cryptochrome circadian regulator 2)
- CYP51A1 (cytochrome P450 family 51 subfamily A member 1)
- DBH (dopamine beta-hydroxylase)
- DMWD (DM1 locus, WD repeat containing)
- DNMT1 (DNA methyltransferase 1)
- DPF2 (double PHD fingers 2)
- ECEL1 (endothelin converting enzyme like 1)
- ELF5 (E74 like ETS transcription factor 5)
- FBXO9 (F-box protein 9)
- FOSL2 (FOS like 2, AP-1 transcription factor subunit)
- FOXRED2 (FAD dependent oxidoreductase domain containing 2)
- FSCN1 (fascin actin-bundling protein 1)
- GAPDH (glyceraldehyde-3-phosphate dehydrogenase)
- GCLC (glutamate-cysteine ligase catalytic subunit)
- GYS1 (glycogen synthase 1)
- HHLA1 (HHLA1 neighbor of OC90)
- HUS1 (HUS1 checkpoint clamp component)
- IFI44L (interferon induced protein 44 like)
- IL27RA (interleukin 27 receptor subunit alpha)
- ITGA4 (integrin subunit alpha 4)
- ITPR1 (inositol 1,4,5-trisphosphate receptor type 1)
- JPT2 (Jupiter microtubule associated homolog 2)
- KCNA2 (potassium voltage-gated channel subfamily A member 2)
- KDM3A (lysine demethylase 3A)
- KIF5C (kinesin family member 5C)
- LEPR (leptin receptor)
- MAIP1 (matrix AAA peptidase interacting protein 1)
- MAP2K2 (mitogen-activated protein kinase kinase 2)
- MEIS3P1 (Meis homeobox 3 pseudogene 1)
- MNAT1 (MNAT1 component of CDK activating kinase)
- MSX1 (msh homeobox 1)
- MTMR7 (myotubularin related protein 7)
- MVB12B (multivesicular body subunit 12B)
- NBR1 (NBR1 autophagy cargo receptor)
- NPRL3 (NPR3 like, GATOR1 complex subunit)
- NPY4R (neuropeptide Y receptor Y4)
- P4HTM (prolyl 4-hydroxylase, transmembrane)
- PGAM1 (phosphoglycerate mutase 1)
- PKP3 (plakophilin 3)
- PLSCR2 (phospholipid scramblase 2)
- PLXDC1 (plexin domain containing 1)
- PLXNA1 (plexin A1)
- POU3F2 (POU class 3 homeobox 2)
- PPIL2 (peptidylprolyl isomerase like 2)
- PRKAG2 (protein kinase AMP-activated non-catalytic subunit gamma 2)
- RAD50 (RAD50 double strand break repair protein)
- RFPL2 (ret finger protein like 2)
- RFX1 (regulatory factor X1)
- RNASEH2A (ribonuclease H2 subunit A)
- SERPINB3 (serpin family B member 3)
- SLC22A1 (solute carrier family 22 member 1)
- SLC29A1 (solute carrier family 29 member 1 (Augustine blood group))
- SLC30A10 (solute carrier family 30 member 10)
- SLC38A6 (solute carrier family 38 member 6)
- SLC3A2 (solute carrier family 3 member 2)
- SOD2 (superoxide dismutase 2)
- SOS2 (SOS Ras/Rho guanine nucleotide exchange factor 2)
- SPINK2 (serine peptidase inhibitor Kazal type 2)
- SQLE (squalene epoxidase)
- SRC (SRC proto-oncogene, non-receptor tyrosine kinase)
- SRPK3 (SRSF protein kinase 3)
- TAPBPL (TAP binding protein like)
- TCEA2 (transcription elongation factor A2)
- TRIM13 (tripartite motif containing 13)
- TRPM3 (transient receptor potential cation channel subfamily M member 3)
- UBQLN2 (ubiquilin 2)
- WWC2 (WW and C2 domain containing 2)
- ZNF586 (zinc finger protein 586)
- ZNF839 (zinc finger protein 839)
- ZNF84 (zinc finger protein 84)
- ZNF93 (zinc finger protein 93)
- ZNRF4 (zinc and ring finger 4)
- ZP2 (zona pellucida glycoprotein 2)
- ZRSR2 (zinc finger CCCH-type, RNA binding motif and serine/arginine rich 2)
- ZWINT (ZW10 interacting kinetochore protein)
- ZXDB (zinc finger X-linked duplicated B)

Down-regulated or lower (22):
AP1M2, NRIP1, HEATR1, DPY19L2P2, ATF4, ATF7IP, GPRASP3, CEACAM5, ADCY2, FRZB, FN1, KNOP1, GP2, BAG4, RAI14, ATXN7L1, TFDP1, DNPH1, GAR1, AMDHD2, ADCK2, SLC1A4

Set: CPC006 HCC15 6H-akt inhibitor iv-10.0
